Gene list: Everolimus_SW 900
Species: Homo sapiens
Database: Harmonizome dataset Tahoe Therapeutics Tahoe 100M Perturbation Atlas
Description: Everolimus perturbation in SW 900 cell line (Tahoe Therapeutics)
Set type: drug perturbation
Association: gene-drug perturbation associations by differential expression of gene following drug perturbation
Measurement: gene expression by RNA-seq

Increased expression (100):
HSP90AA1 ITGA2 STC2 ASPH DCBLD2 MT2A HSP90AB1 HMGA2 HIPK2 RPS12 PLOD2 ENO1 ZSWIM6 FTH1 EREG ZC3HAV1 FTL RACK1 PLIN2 DUSP6 HILPDA SEMA4A HIVEP2 EXT1 GPC6
NR3C1 VIM TOP1 MAP1B FHL2 IFI6 AHRR KCNMA1 ANGPTL4 ANKRD28 SQSTM1 PDLIM5 GPATCH2L INTS6 AKAP9 CTNNB1 LMNA RAB10 DSTN SOX9 CDC42EP3 RPL37A SVIL LYST IL6ST
HYOU1 LOXL2 NFE2L2 RPS3 CRIM1 FLNA ALCAM LOC102724023 BZW1 ELF3 RFX2 RNASEH2A FAT1 MAPKAPK2 RPL9 NRIP1 AREG TXNIP APLP2 PALLD CALM1 SLC4A7 PCDH7 IGF2 SPTBN1
DOCK5 SEPTIN9 TRIO ATP2B1 PITPNC1 GRB10 FOSB RPL26 FERMT2 FHIT VCL HLA-A NPAS2 MTDH RPS2 NFE2L1 MBNL1 MYO9A EIF2S2 CTBP2 RPS7 LDHA CDC42BPA SIPA1L2 CAPN2

Decreased expression (100):
GAPDH, NRG1, FN1, PTMA, NAMPT, HSPA5, TMSB10, CXCL8, HIF1A, RBPJ, RICTOR, ERO1A, HLA-B, CANX, RPL35A, NDRG1, TMSB4X, PTGS2, RBM39, EPS8, H1-0, ACTG1, TMEM156, LY6E, RPS6,
SCD, P4HB, ZNF292, MARCHF6, TM4SF1, PABPC1, ZMYND8, RERE, GPCPD1, UBC, ITGA1, RHEB, MAP3K2, SPAG9, POTEF, AHNAK, UBR5, RNF145, CNOT2, PARD3, NPEPPS, EIF1, KDM3A, RPL34, LCORL,
TFG, WAC, ABCA1, CHCHD2, KMT2A, DDX5, SMURF2, KRT81, ARID4B, MCTP2, RPS21, IER3, RPL11, RAB1A, PPP1CB, HNRNPA2B1, RAB7A, PJA2, MIS18BP1, RPS11, TPD52, SEC31A, PPP2R2A, RBM25, ARF1,
PTK2, KLHL24, TOMM20, OGA, KLHL5, FBXO11, FAM168B, SOD2, RAD21, HELZ, TPT1, TAX1BP1, SDC4, QKI, NOP58, PCBP2, BBX, PLEKHA5, HBP1, ZMYM2, DDX24, ATN1, USP3, COPA, FUS
